# A549 GSK1070916 1ΜM 24H

Organism: Homo sapiens
Source: Enrichr library Sciplex Drug Perturbation Signatures 2025
Set type: genes differentially expressed after treatment with a drug or compound
Resource: https://jaspar.elixir.no/

Up-regulated or higher (499):
ABCC1, ABCC2, ABHD3, ABLIM1, ABTB3, ACAD10, ACER2, ACSL3, ACSS2, ACTA2, ADAM17, ADH5, ADIPOR2, AFF1, AIFM1, AKR1B10, AKR1C1, ALCAM, ALDH1A1, ALDH3A1, ALPK1, ALPK2, ALS2, AMIGO2, ANKRD11,
ANXA2, ANXA4, APBB2, APLP2, APP, APTX, ARFGEF3, ARHGAP18, ARHGAP22, ARL15, ARSL, ASAP1, ASCC3, ASH1L, ASPH, ASTN2, ATP2B1, ATP6V0A1, ATP6V0D1, ATP6V0E1, ATXN10, ATXN7L1, B2M, B4GALT5, BABAM2,
BAX, BBS9, BCAP31, BCAS3, BCAT2, BCL2L1, BICDL1, BLTP1, BLVRB, BMP2K, BORCS5, BSG, C2CD3, CA12, CACNB4, CADM2, CALR, CAMK2D, CANX, CAV1, CCDC91, CCND3, CCNG1, CCNJL, CD44,
CD59, CD81, CD99L2, CDC42BPB, CDC42SE2, CDC50A, CDK19, CDPF1, CEACAM6, CEMIP2, CES2, CFLAR, CHKA, CHML, CHORDC1, CLIP1, CLSTN1, CLU, CNTNAP3, COL4A5, COL5A2, CPEB2, CPEB4, CREB3L2, CREBRF,
CSGALNACT1, CSNK1A1, CTSD, CTSL, CUL3, CUTA, CWC22, CXXC1, CYB5B, CYBA, CYFIP2, CYP24A1, CYRIB, DCAKD, DCDC2, DENND1A, DGKG, DHRS3, DHX57, DNAJB6, DNAJC7, DNMBP, DOCK5, DPP7, DSCAM,
DYNC1H1, DYNC1I2, EBF1, EEA1, EFNA5, EGFR, EIF3D, EIF4G3, ELOF1, ENO1, ENSA, EPB41L1, EPB41L4A, EPHX1, EPRS1, ERN1, ERO1A, EVA1C, EVI5, EXOC4, EXT1, FADS2, FASN, FAT1, FAU,
FBXL2, FBXO16, FBXO22, FBXO9, FDFT1, FDXR, FGD6, FGFR1, FGG, FKTN, FLVCR1, FNDC3B, FRK, FTH1, FTL, FUBP1, GCLM, GCNT2, GIPC1, GLB1, GLIS3, GNAI1, GNAQ, GNS, GOLGB1,
GPAA1, GPATCH2, GPBP1L1, GPC1, GPC6, GPR75-ASB3, GPX2, GSK3B, GSTP1, GULP1, HDLBP, HECW1, HELZ, HKDC1, HMGCS1, HSD17B14, HSDL2, HSP90B1, HSPA4, HSPA5, HSPBP1, HUWE1, IFNAR2, IFT81, IGF1R,
IGF2R, IGFBP4, IGSF1, IGSF11, IKBIP, IL10RB, IL18, IMMP2L, INTS9, IP6K2, IPMK, IQGAP1, ITGA3, ITGB1, ITSN1, JAK1, JARID2, KAT2B, KCMF1, KCTD1, KDELR1, KIAA0319, KIAA1217, KIDINS220, KITLG,
KIZ, KLHL5, KPNA6, KRT19, KRT8, KSR2, KYNU, LAMB1, LAMC1, LAMP1, LDAH, LIMD1, LITAF, LMNA, LMO7, LPGAT1, LPIN1, LRIG3, LRMDA, LRP10, LTAP1, LTBR, MAML2, MAML3, MANBA,
MAP1B, MAP2K1, MAP4K3, MAP7, MARK3, MAST4, MBD5, MBNL1, MBNL2, MCTP1, MDM2, MED12, MED13L, MEGF9, METTL8, MGST2, MIA3, MICU1, MINDY3, MKNK2, MLH3, MLLT3, MON2, MPG, MRPL41,
MRPS27, MSI2, MSL2, MSRB3, MUSK, MVD, MYO10, MYO1B, MYOF, NALCN, NAMPT, NBEA, NCKAP1, NCOA3, NDUFA10, NEDD4L, NFAT5, NFE2L2, NOVA1, NPRL3, NRP1, NSD3, NT5C2, NTN4, NXN,
OS9, OSBPL1A, OSBPL9, P3H2, PACSIN2, PAIP2, PALLD, PANK2, PAPPA, PBX1, PBXIP1, PCCA, PCDH9, PCDHB16, PCGF3, PCLO, PCM1, PCNX1, PDCD4, PDE4B, PDE4D, PDGFD, PDK4, PGRMC2, PHACTR4,
PHC3, PIGF, PIGL, PIK3C2A, PIP5K1A, PITPNC1, PITRM1, PLCB4, PLD3, PLEC, PLEKHM3, PLK2, PPFIBP1, PPIB, PPP4R3B, PREPL, PRKAG2, PRKX, PROCR, PSMD1, PTGR1, PTP4A1, PTPRJ, PTPRM, PTTG1IP,
PUM1, PUM3, RAB10, RAB3IP, RABEP1, RACK1, RAPGEF2, RASAL2, RASSF6, RBFOX3, RBM47, RERE, RETSAT, RGS20, RHOQ, RIC8B, RNF19A, ROBO1, RPL19, RPL23, RPL30, RPL32, RPL34, RPL37, RPL7A,
RPLP1, RPS19, RPS27L, RPS6, RPSA, RTCB, RTN4, RUSC2, SCAPER, SCARB1, SCD, SDC1, SECISBP2, SEMA3A, SERINC1, SERTAD2, SESN2, SESN3, SH3GL1, SHROOM3, SIK3, SIL1, SIPA1L3, SKIC3, SLC17A5,
SLC23A1, SLC25A13, SLC2A6, SLC35E3, SLC38A1, SLC39A11, SLC41A2, SLC44A5, SLC45A4, SLC6A6, SLC75A1, SLC7A11, SNX13, SNX2, SPATA17, SPG7, SPIDR, SPPL2A, SPPL3, SPRED1, SPTBN1, SQLE, SQSTM1, SREBF2, SRGAP2,
SSR2, SSR4, STAT1, STK32B, STOM, STOX2, SULF2, SVEP1, SWAP70, SYT1, TAF3, TAMM41, TARBP1, TBC1D14, TBC1D5, TEAD1, TEX9, TFDP2, THSD7A, TKT, TM4SF18, TM4SF20, TM7SF3, TMBIM6, TMCC1,
TMCO1, TMEM135, TMOD3, TNFRSF10B, TNS3, TP53I3, TPCN1, TRAM1, TRAPPC12, TRIM66, TRIO, TSC22D1, TSKU, TTC17, TTC28, TTC3, TTC7A, TXNRD1, TYW1, UBA52, UBAC2, UBE2H, UBE4B, UBL3, UBL4A,
UNC93B1, URGCP, USP25, USP53, VDAC2, VEGFB, VEZT, VGLL4, VOPP1, VPS13C, VPS13D, VPS28, VWA8, WDFY3, WWC1, ZBTB20, ZDHHC5, ZFAND5, ZFYVE1, ZMAT3, ZNF254, ZNF827, ZRANB3, ZZZ3

Down-regulated or lower (500):
MKLN1, ELF2, MAPK1IP1L, SRSF4, PPP2R2A, TCF25, CPLX2, SLC12A2, GPCPD1, UBE2R2, SH3RF1, TUBB, ATE1, TAX1BP1, IPO9, SEC11A, UBTF, NFIA, RBBP8, LGR4, RNF145, ATP1B3, GALNT10, LIMS1, TOM1L1,
FANCI, CNTNAP3B, CENPE, PLAUR, KPNB1, GEN1, GPATCH8, HACD1, NAA15, PPM1G, BRIP1, PDS5A, MRTFA, RPL4, ZMYM2, AATF, DIAPH1, TASOR2, FCGBP, PLEKHA6, IER3, AGAP1, PRELID2, ATM, LDHA,
RNASEH1, GMDS, MISP, VASP, NUP62, ETF1, GRAMD1B, RPS11, XPO1, BRD4, SRP54, TRPM7, PDXDC1, DUSP4, ARRB1, DGKD, LIMCH1, ASXL1, BIRC6, ADD3, BOD1L1, PIBF1, GALNT15, NOP58, PATJ,
TRPC4AP, TOP2A, MYO1E, EPS8, RPS8, ZNF592, CBX5, UBE3C, NUFIP2, HEATR1, AGPAT5, HM13, TSPAN14, KIF21A, NCOR2, THRB, TRAF3, FLNA, CKAP4, NIPBL, COBL, R3HDM1, GCLC, PRKCE, SMOX,
TSC22D2, CKAP5, RBM25, TACC1, AKR1C3, FLNB, PITPNA, VKORC1L1, ACACA, AP2B1, SCAF11, WWOX, MTUS1, NCAPG2, GLG1, NUP98, SMC1A, TMTC2, MCM4, PLEKHA5, PTER, MSH3, IARS1, UBE2D2, TRAP1,
RHPN2, SLC25A2, CHCHD2, TPM3, TPR, IPO5, TPX2, PRDX1, ATAD2, EIF4A1, NR6A1, LRIF1, USP34, CLASP2, KIAA0232, COMMD10, HIPK2, RBMX, PPP4R1, PLCXD3, PLCB1, PKM, BRCA1, TIMM50, PAK4,
TCF7L2, KTN1, CYFIP1, CENPF, FBXO17, ACTN4, TNRC6A, CEP128, GON4L, CAMKMT, CACNA1D, RBM39, ARHGAP21, PDE1C, PRR11, RNF213, DIAPH3, MCU, CDK5RAP2, CTBP2, PLEKHH2, ITGA6, YWHAE, DTD1, SINHCAF,
CAPZA2, TOPBP1, G2E3, TMEM87A, SHANK2, PBRM1, CHD1, SPATS2, ACER3, SMCHD1, FN1, DPYD, ARHGAP5, LARS1, RDX, NRF1, IPO7, HNRNPC, CEP350, ARHGAP35, FRMD3, NUP107, ADCY8, PKP4, ICE2,
POLA1, COPA, TMEM65, STK24, PON2, HELLS, KLF5, SLIT3, KATNBL1, PRKDC, NFATC2IP, KNL1, PTK2, SMIM44, USP8, POGZ, VPS13A, KMT2E, IRS2, CACNA2D1, ELP4, AGO2, MACROH2A1, KANK1, TOP6BL,
PPARA, PMEPA1, RPLP0, NAA25, GAPDH, CMSS1, DHDDS, CUX1, XIAP, RALY, BRCA2, MTCL1, NPAS2, AKAP1, DCBLD2, ADNP2, NUCKS1, PCSK5, PRIM2, RSF1, OSMR, CRK, ARHGAP11B, DTL, PDE8A,
KIF11, FBXO11, CTNNA1, ARL4C, CLIP2, ACIN1, TBL1X, USPL1, ZNF782, CELF1, FOCAD, CYP2S1, BMPR1B, UBR4, ABCC3, SND1, METTL16, TANC2, SKIL, LIN52, DHX9, WDR62, SFXN5, USP32, SOS1,
SETD5, RABL6, CDCA2, MBTD1, GABRB3, LRP12, FANCA, LTBP1, BRI3BP, NR1D2, SRPK1, NQO1, SMC5, USP6NL, SLC35F3, MKI67, KIF14, DNA2, ARHGEF28, SAE1, SBNO1, PACS1, ANKRD27, PEAK1, NAP1L1,
MELK, RAPH1, RALGAPA1, PTBP3, TJP1, FANCC, SLCO3A1, SMC4, ATXN1, FOSL1, RBL1, MTHFD1, UACA, CSTPP1, HIP1, WDR44, RNASE1, USP48, ARHGAP26, LOC112694756, NETO2, CSE1L, KIF4A, NUP160, TUBA1B,
WDHD1, KMT2A, NINL, HSP90AA1, IGF2BP2, ABL2, EHBP1, PDE7A, PTMA, PHF21A, ZKSCAN1, NLN, SLC25A3, AKT3, KIF18B, B4GALT1, OLA1, LMNB1, EIF2S2, SERPINE1, LSM14A, LRP6, SEPTIN6, MASTL, MAP3K20,
SF3B1, VCAN, MAVS, VPS54, FANCL, BAZ1A, YTHDF3, TTL, HNRNPUL1, KLF3, EML4, PTPN12, SIN3A, SNRPB, ASPM, GSE1, CLTC, FOXP1, ANLN, HNRNPU, GATAD2B, PCNT, CCDC138, TXN2, TRIM24,
MED13, HECTD1, SLC30A5, ZCCHC7, SFXN1, SMG1, RND1, GNB1, MYADM, TACC2, TENT2, LARP4B, DIS3L, VPS72, DPY19L1, ERC2, BICC1, KRT81, CGGBP1, USP37, FAM107B, GGNBP2, CDC123, MCM8, MAP3K14,
MRPL13, KNTC1, ECT2, GNPDA1, COL27A1, STIL, HSPA9, RAD21, NSD2, RAP1GAP2, TBC1D8, SSH2, STAG2, MAGI2, PPP6R3, PTPRK, MUC5B, BLM, GSPT1, TRIM28, CCNY, LUC7L3, DNMT1, SYNJ2, SMIM14,
PSD3, SHPRH, KCNT2, CENPP, GPRC5A, ANP32B, HSPD1, WDR43, PRKCA, ARHGEF3, BAZ1B, CENPK, ATAD5, MYO9B, LDLRAD3, TUBD1, ZNF609, SPAG9, TCF12, TBCA, LRRFIP1, CCAR1, PBX3, EPN2, NTRK3,
SH3D19, CRIM1, BAIAP2L1, MPHOSPH9, PLEKHA7, DOCK4, RC3H1, TRIM37, MIS18BP1, FSTL4, CDC27, PRC1, NARS2, FUS, FOXK2, TAF15, IGF2BP3, YWHAQ, KPNA2, CRADD, CNOT10, ACTG1, ELF3, AKAP10, FBXL17,
MUC5AC, TASP1, CEP55, DOCK10, POLK, UNK, PDLIM5, NOSTRIN, CALU, ANKIB1, RPL38, AAGAB, PHACTR2, HACD3, SACS, NBEAL1, PRKAA1, PSME3IP1, DST, TPM4, MYO19, THOC2, PRPF8, JMJD1C, RFWD3
